Gene list: I-585855
Species: Homo sapiens
Database: Enrichr library LINCS L1000 Chem Pert Consensus Sigs
Set type: genes differentially expressed after treatment with a drug or compound
Resource: https://maayanlab.cloud/sigcom-lincs/#/Download

Up-regulated or higher (246):
GPX3, PSMB9, BTK, RASGRP2, RCN1, GSTP1, NQO2, RGS1, MCUR1, ALDH4A1, GAMT, PLP1, EVL, SKAP2, ST3GAL5, ANP32E, UGCG, DDAH2, RPL36, PLSCR4, DLD, ABCG2, SGCB, EEF1A2, TRIM16,
NETO2, VPS28, CRIP1, IFI6, KCNJ16, IFIT3, ASCL1, IGFBP3, AGT, MARCKS, PMP2, AKR1A1, THY1, CLU, IGFBP2, PIPOX, AMD1, PDLIM2, AKAP12, FZD2, UBA7, DAG1, GSTM3, METRN, NR2F2,
NDUFA3, PRR7, TNS3, ASRGL1, DNMT3B, BST2, PEBP1, ABLIM1, GPRC5B, SOX4, CCND3, COL5A1, PHACTR1, KANK2, ALDH3A1, MYCN, CYP1B1, TBC1D5, PLK2, LRRC17, MFAP5, F2R, IGFBP5, PLA2G2A, RHOBTB3,
RBPMS, MCUB, PSME1, RUNX1, IFITM1, MMD, KCNQ1, MATN2, RPA3, TIMP4, DACT1, RAB31, ADD3, TPM1, TMEM106B, SORBS3, NID2, MARCKSL1, COL11A1, HPRT1, SORBS1, SCD, GPR137B, SCYL3, TTYH1,
AK4, HLTF, CD81, TSPAN31, FERMT2, FADS1, LTBP3, GJA1, ENC1, SLC27A2, IQGAP2, SERPINE2, KIF1B, CYB5A, HSD17B11, PNMA2, CYP51A1, FNBP1L, TSPAN12, ALCAM, HERC5, MSRB2, CFH, LYPD1, SELENOW,
NRCAM, CDH6, ARHGAP29, TYRP1, PSMB8, CPVL, PLS1, AHR, DMTF1, SEC11A, PAFAH1B3, CDH2, RFC2, ACSF2, PRPH, HIP1, CHL1, LOXL1, PHGDH, STUB1, ARHGEF10, LMO2, GALNT10, CD36, GMDS,
SLC16A4, EHBP1, KLF2, MS4A4A, ZMAT3, TMT1A, PLOD2, SMAD6, PXMP2, LY86, ETFB, OARD1, QPRT, TNC, SATB1, ERAP2, ARPC1B, EIF5A, VWF, PON2, PCYOX1, ABAT, CPS1, ZKSCAN1, LSM4,
SERPINB1, BMP4, TKT, CDC25B, PMPCB, HSDL2, CARMIL1, BBX, NAT1, PRKAR2B, MYH10, ZIC1, EFNB2, NCAPG2, RARRES1, NR2F1, HTATIP2, SPINK2, PROM1, CTNNAL1, GATM, NUCKS1, IFIT1, CIRBP, NME4,
LXN, HILPDA, NTS, MAPT, IDH2, HNRNPL, PLAAT4, CBS, IFIT5, CYBA, DEPTOR, LEPR, CRISPLD2, ZNF91, UGT2B28, ID4, MYBL2, EPHB2, PRIM1, EMP3, SPARCL1, CTNNB1, OXA1L, HMGCS1, SLC4A4,
MSMO1, FUT8, IFITM2, C1R, CST3, TRIM37, PDK4, ANXA6, DHTKD1, TFF1, MAFB, CXCL12, CARHSP1, RAP1GAP, DCXR, GLDC, CASP2, F12, PIK3C2B, NFIB, APOM

Down-regulated or lower (244):
SIRPA, SESN1, TP63, PKP1, WDR45, SERPINA1, RNASE1, KDM7A, MMP7, SFTPD, DYRK3, ZFP36, SSX1, EXT1, RIN2, PPOX, SELENBP1, WLS, HBEGF, PELI1, MPZL2, SDC4, TIMM17B, PLCXD1, ARNT2,
FOSL1, COL4A6, CDC42EP3, CHIC2, IL27RA, SLC20A1, KRT6A, PAPSS1, EMP1, ZDHHC11, TBX3, CHAC1, TGFBI, A2M, GSPT2, PLCB1, SPRR3, MOXD1, NFATC3, POPDC3, LAMB3, STEAP3, MKNK1, LPAR6, SNAI2,
IL1RN, SFN, TFCP2, PCLO, RFTN1, OLFM4, NPC1, POU2AF1, TACSTD2, GADD45A, CX3CL1, MAGEA6, PLEKHM1, SCGB2A1, AREG, C4BPA, RTN1, CD40, MOSPD1, GEM, STAP1, LTB, DUSP5, CD9, KRT16,
KRT5, CEACAM1, CLCA4, DSC3, YOD1, PLEK2, SHB, CADM1, SCGB1A1, LYPD3, GABRP, IL11, PID1, TRAF3, TIMP3, ZC3H12A, GNAS, PELO, CYP4B1, CLEC2B, RNF19B, MYL2, DUSP2, SH2B3, GABRE,
SPIB, BTG3, KRT6B, POLR3E, RAB38, YBX3, BTG2, SLC6A15, TFRC, HK2, UGT8, PEG3, CD8A, DESI1, SFTPB, DLK1, PCSK6, RELB, SFTPA2, PLA2G4A, NCF2, KRT15, TMPRSS2, ESRP2, SERPINB5,
IRF6, EGR2, TTN, FRZB, LPXN, SCPEP1, S100A2, SCGB2A2, ATF3, MYBPC1, SLCO4A1, TESK1, FXYD3, CALML3, RCOR1, SHC1, PFDN2, IL4R, ZNF804A, ANPEP, TFAP2A, PLXNA1, SHROOM2, TRIM29, ARFGAP3,
TFPI2, CCL20, DENND1B, CD44, JUNB, ETS1, CHI3L1, EIF5, CLDND1, COL2A1, TNNC2, LAMC2, TENT4A, KRT17, GPR87, CEACAM7, ADORA2B, LARP6, DSG3, FHL2, ADRM1, PRNP, TERF2IP, LAMP3, PMM2,
RRAD, CXCL13, HSPH1, NPTN, KRT19, SEMA3C, PAX5, RGCC, ABCA5, SLC38A1, SIK1, CSTA, STX3, PERP, AMPD3, PRSS21, P3H2, NPTX2, PXN, GNLY, BTBD3, DPP4, SPHK1, SPRR1B, COL6A1,
CD70, KRT13, CD55, MAGEA12, MED14, MMP12, SPINK5, PLCL1, SUSD4, ARG2, ATP11B, CTNND1, IFI16, S100A8, COL4A5, JAG1, SLCO3A1, MAGEA1, VEGFA, TACC2, ACTA1, EGR1, CYB5R2, EGFL6, LIF,
UBE2G1, KRT14, WDR26, SCGB1D2, TRIB3, SLN, IL1R2, LDB3, ST18, CPA3, SLC6A8, MAGEA3, SLC27A3, MARK1, CCDC86, GPNMB, APOD, SNX7, IPO13
